Genes Up-Regulated In Mbf1 Suppressor Deletion In Htt103Q Yeasts Vs Control Htt25Q Strain GSE18644
Mus musculus, Enrichr library HDSigDB Mouse 2021

Study: GSE18644
Set type: gene signatures collected for Huntington's disease research
Resource: https://www.hdinhd.org/

Genes (365):
Lss, Bub3, Mat2a, Aldh1a2, Tia1, Pabpc4l, Cmss1, Lcmt2, D2hgdh, Alg8, Slc36a4, Gtf2h2, Sdad1, Fdft1, Rsl24d1, Slc25a10, Vapb, Nifk, Gnl3, Slc25a21, Fbl, Pggt1b, Tcea1, Utp15, Dmxl1,
Usp27x, Dlat, Eif5a, Slc25a20, Abhd5, Slc16a5, Trmt44, Mettl3, Tubb2a, Rpl17, Rev1, Sqle, Prps1l1, Sec61a1, Cdyl2, Slc35f5, Slc16a11, Csl, Cers4, Fhit, Rpl31, H2ac21, Fntb, Amt, Slc25a29,
Phgdh, Pbp2, Rpl13, Pabpc4, Pus7, Ngdn, Polr1e, Naa16, Ppp3r1, Tuba1c, Tlcd4, Uba1, Sec22b, Wdr3, Cda, Yif1a, Pudp, Shmt1, Eno3, Uba7, Slc36a1, Aldh1b1, Pus1, Azin1, Tyw2,
Nags, Gtpbp8, Slc16a2, Me2, Stimate, Aass, Cers2, Umps, Naf1, Ddx10, Tuba1b, Cct8, Pabpc1l, Selenoi, Nadk, Snx25, Fbll1, Dph1, Pabpc5, Ddx31, Ciapin1, Ddx52, Gtpbp4, Actr3b, Trmt6,
Galm, Ppip5k1, Sdsl, Coq9, Odc1, Eef1g, Tuba4a, Hdlbp, Ugp2, Slc7a5, Emg1, Pigc, Hmbs, Tubb2b, Cfl1, Shmt2, H2ac20, Ube2c, Rrn3, Slc7a11, Ing4, Rrp9, Utp6, Dohh, Dolpp1,
Nsa2, Trmt61a, Azin2, Utp14a, Cps1, Rpl11, Ndor1, Cers6, Dnajc19, Tubb1, Slc7a7, Polr1d, Slc35e1, Ranbp6, Adipor1, Tm9sf4, Sds, Tsen2, Dcaf13, Prmt1, Kti12, Ddx5, Rraga, Dkc1, Magt1,
Ctdspl, Prmt8, Gnl3l, Tuba1a, Slc25a35, Pdss2, Rps25, Slc16a13, Ddx3x, Rplp0, Pdss1, Pex11a, Bcat1, Coq5, Rpn1, Nudt12, Ddx3y, Yif1b, Mlh1, Ttc4, Plaa, Sacm1l, Sfxn5, Tubb4a, Pus3,
Abhd4, Vapa, Nvl, Tbc1d20, Exoc7, Rida, Cap2, Alad, Sec13, Eif3i, Rps7, Imp3, Usp22, Tusc3, Ddx18, Depdc5, Rpl6, Pm20d1, Slc16a3, Abce1, Mthfr, Eid3, H2aj, Slc13a5, Oxa1l,
Ing5, Eif5a2, Pum2, Arv1, Slc25a1, Ap3b2, Ass1, Cth, Nom1, Dstn, Tex10, Tcea3, Adsl, Psmb9, Ncaph, Dhrs3, Wdr36, Gar1, Chpt1, Prps2, Sfxn3, Ube2r2, Cox15, Tubb6, Utp23,
Dus1l, Upf1, Shq1, Utp18, Tgs1, Slc7a10, Prps1, Dhx15, Eno1b, Rpia, Gcsh, Tuba8, Abcf2, Rras2, Tcea2, Heatr1, H2ax, Slc16a12, Ggps1, Slc25a34, Myg1, Ist1, Prkaca, Rragb, Aldh1a3,
Rplp2-ps1, Asl, Nop58, Psmb6, Isca1, Pex11b, Tsr3, Ddx17, Nmd3, Cpox, Aldh2, Tm9sf2, Mat1a, Dgat1, Cyc1, Cap1, Eif3c, Nsmce4a, Ap3b1, Naa15, Pcsk9, Ppp3r2, Cct5, Fa2h, Ddx51,
Trmt11, Spout1, Slc16a7, Rpap1, Gnl2, Slc66a1, Slc30a1, Gpaa1, Rpl7a, Wdr12, Nolc1, Slc7a8, Cd2bp2, Adhfe1, Ctdsp2, Eif4a3l1, Rpl21, Drg1, Sec61a2, Eftud2, Slc16a6, Rpl12, Tubb4b, Psmd2, Rpsa,
Psmb4, Rpl5, Mrm2, Ywhae, Otc, Nop56, Cept1, Eef1b2, Rack1, Rcl1, Adipor2, Dhx33, Slc7a9, Pla2g4c, Grwd1, Rangap1, Rsl1d1, Phb2, Impdh1, Ppp4r3b, Adck1, Cfl2, Cdc123, Dus4l, Ipo5,
Sf3b3, Itpa, Me1, Mpc2, Noc3l, Ppip5k2, Sfxn4, Actr3, Rbbp5, Ddx27, Slc16a10, Ccnb2, Cbs, Ppp4r3a, Surf6, Prkacb, Heatr5b, Bcat2, Eno2, Nmrk2, Exosc5, Mrm1, Rpl14, Pabpc1, Cdyl,
Ctdsp1, Pum3, Cyb5b, Gldc, Impdh2, Slc7a13, Aldh1a7, Cers5, Bud31, Slc7a6, Rrm1, Nol6, Cwf19l1, Slc30a10, Eef1d
